Organism: Homo sapiens
Source: Enrichr library LINCS L1000 Chem Pert
Set type: genes differentially expressed after treatment with a drug or compound
Resource: https://clue.io/

Up-regulated or higher (68):
ABCE1, AKAP8, ALDH9A1, ANXA2P1, ANXA2P2, APC, ARHGAP11A, ASPH, ATP2A3, BCLAF1, BRWD1, BUB1, CACNA1D, CALU, CD3G, CD4, CLIP1, CLN3, CNTNAP1, COPS8, CR2, CROCCP3, CSF2RA, CSPG4, CYSLTR2,
DDX27, DNAH3, DTL, DYRK1B, EDA, ELL, EPRS1, ETF1, FASTKD1, FBXO24, FERMT2, FZD1, FZD9, GABRB3, GHR, GINS2, GNG11, GOLGA2, HEATR1, HFE, HNRNPL, HUS1, IL22RA1, KANSL1L, NCK2,
NOLC1, NOTCH1, NPM1, NRG1, PUM2, RASGRP2, RPAP1, SMC1A, TDRD3, TENT4A, ULK2, ZNF132, ZSCAN18, ZSCAN2, ZSCAN5A, ZSWIM1, ZWILCH, ZWINT

Down-regulated or lower (29):
ABCC6 AK2 APOC1 ATP2A3 ATP6V0A2 AURKA BAHD1 BCAR3 BLM CACNB1 CCL5 CEP131 CHEK1 CLN5 CMPK1 COPS7B CPNE3 DAPK2 DAPK3 EPM2A ERG FTSJ1 HNRNPH2 IPO13 MGRN1
NEU2 NOSIP PLXND1 TLCD3A

Gene set: CPC005 A375 24H-ml 9 hydrochloride-10.0
